Perturb_16970_KD_AJUBA_SRP253076
Homo sapiens, Harmonizome dataset PerturbAtlas Signatures of Differentially Expressed Genes for Gene Perturbations

KD perturbation targeting AJUBA in Sw480 cell line (Study accession: SRP253076) (PerturbAtlas)

Set type: gene perturbation
Association: gene-gene perturbation associations by differential expression of gene A following perturbation of gene B
Measurement: gene expression by RNA-seq

Increased expression (100):
- PIWIL4 (piwi like RNA-mediated gene silencing 4)
- NLRP12 (NLR family pyrin domain containing 12)
- KCNT1 (potassium sodium-activated channel subfamily T member 1)
- RGS7 (regulator of G protein signaling 7)
- ADGRF5 (adhesion G protein-coupled receptor F5)
- TBXT (T-box transcription factor T)
- MRPS34 (mitochondrial ribosomal protein S34)
- HFE (homeostatic iron regulator)
- GPR39 (G protein-coupled receptor 39)
- AP3S1 (adaptor related protein complex 3 subunit sigma 1)
- TSPAN5 (tetraspanin 5)
- TMEM52B (transmembrane protein 52B)
- CDH17 (cadherin 17)
- ADAMTSL4 (ADAMTS like 4)
- SPTBN2 (spectrin beta, non-erythrocytic 2)
- MROH1 (maestro heat like repeat family member 1)
- CABLES2 (Cdk5 and Abl enzyme substrate 2)
- PLEKHG2 (pleckstrin homology and RhoGEF domain containing G2)
- FZD4 (frizzled class receptor 4)
- RPS6KL1 (ribosomal protein S6 kinase like 1)
- NDUFAF3 (NADH:ubiquinone oxidoreductase complex assembly factor 3)
- KRTAP4-16 (keratin associated protein 4-16)
- CEP112 (centrosomal protein 112)
- WRAP73 (WD repeat containing, antisense to TP73)
- LONP1 (lon peptidase 1, mitochondrial)
- ROM1 (retinal outer segment membrane protein 1)
- CAMK4 (calcium/calmodulin dependent protein kinase IV)
- RNF167 (ring finger protein 167)
- PDZD4 (PDZ domain containing 4)
- CAMTA2 (calmodulin binding transcription activator 2)
- CYP24A1 (cytochrome P450 family 24 subfamily A member 1)
- MCPH1 (microcephalin 1)
- LCA5 (lebercilin LCA5)
- GALE (UDP-galactose-4-epimerase)
- DENND2B (DENN domain containing 2B)
- PLEC (plectin)
- VWA5B2 (von Willebrand factor A domain containing 5B2)
- HAGHL (hydroxyacylglutathione hydrolase like)
- MLF2 (myeloid leukemia factor 2)
- PSME2 (proteasome activator subunit 2)
- POLR2H (RNA polymerase II, I and III subunit H)
- MPPE1 (metallophosphoesterase 1)
- RGMA (repulsive guidance molecule BMP co-receptor a)
- TMC8 (transmembrane channel like 8)
- LEKR1 (leucine, glutamate and lysine rich 1)
- CFAP119 (cilia and flagella associated protein 119)
- SSTR5 (somatostatin receptor 5)
- CLIC3 (CLIC family member 3)
- PTOV1 (PTOV1 extended AT-hook containing adaptor protein)
- MYO7B (myosin VIIB)
- ADGRF1 (adhesion G protein-coupled receptor F1)
- VPS16 (VPS16 core subunit of CORVET and HOPS complexes)
- COXFA4L2 (cytochrome c oxidase hypoxia associated subunit FA4L2)
- LILRB3 (leukocyte immunoglobulin like receptor B3)
- FSCN2 (fascin actin-bundling protein 2, retinal)
- KDM6B (lysine demethylase 6B)
- SLC48A1 (solute carrier family 48 member 1)
- NUP62 (nucleoporin 62)
- ZIC5 (Zic family zinc finger 5)
- CFL1 (cofilin 1)
- GRK2 (G protein-coupled receptor kinase 2)
- IGFBP6 (insulin like growth factor binding protein 6)
- AVL9 (AVL9 cell migration associated)
- PAM (peptidylglycine alpha-amidating monooxygenase)
- SLC35F4 (solute carrier family 35 member F4)
- MICOS10 (mitochondrial contact site and cristae organizing system subunit 10)
- AMOTL1 (angiomotin like 1)
- ADCK5 (aarF domain containing kinase 5)
- YIPF7 (Yip1 domain family member 7)
- TST (thiosulfate sulfurtransferase)
- CLDN19 (claudin 19)
- SV2C (synaptic vesicle glycoprotein 2C)
- SPRY4 (sprouty RTK signaling antagonist 4)
- RPL26L1 (ribosomal protein L26 like 1)
- RPL28 (ribosomal protein L28)
- ADGRD2 (adhesion G protein-coupled receptor D2)
- PARP10 (poly(ADP-ribose) polymerase family member 10)
- PPP1R18 (protein phosphatase 1 regulatory subunit 18)
- BRD9 (bromodomain containing 9)
- SPRING1 (SREBF pathway regulator in golgi 1)
- NSA2 (NSA2 ribosome biogenesis factor)
- MED16 (mediator complex subunit 16)
- SCTR (secretin receptor)
- LRRC24 (leucine rich repeat containing 24)
- OPA3 (outer mitochondrial membrane lipid metabolism regulator OPA3)
- GRIK1 (glutamate ionotropic receptor kainate type subunit 1)
- KLC1 (kinesin light chain 1)
- MAMDC4 (MAM domain containing 4)
- SPSB3 (splA/ryanodine receptor domain and SOCS box containing 3)
- ZCCHC14 (zinc finger CCHC-type containing 14)
- HIF1A (hypoxia inducible factor 1 subunit alpha)
- EYA4 (EYA transcriptional coactivator and phosphatase 4)
- PRR23E (PRR23 family member E)
- TMCO6 (transmembrane and coiled-coil domains 6)
- SZT2 (SZT2 subunit of KICSTOR complex)
- EVA1B (eva-1 homolog B)
- BLOC1S1 (biogenesis of lysosomal organelles complex 1 subunit 1)
- HCN2 (hyperpolarization activated cyclic nucleotide gated potassium and sodium channel 2)
- PEX6 (peroxisomal biogenesis factor 6)
- C1QTNF8 (C1q and TNF related 8)

Decreased expression (100):
- POU2AF3 (POU class 2 homeobox associating factor 3)
- MVB12B (multivesicular body subunit 12B)
- GPRIN1 (G protein regulated inducer of neurite outgrowth 1)
- FAM13C (family with sequence similarity 13 member C)
- USP24 (ubiquitin specific peptidase 24)
- SLC6A6 (solute carrier family 6 member 6)
- MMP24OS (MMP24 opposite strand)
- USP37 (ubiquitin specific peptidase 37)
- GRIP2 (glutamate receptor interacting protein 2)
- ZSWIM7 (zinc finger SWIM-type containing 7)
- SPATA46 (spermatogenesis associated 46)
- SLC2A3 (solute carrier family 2 member 3)
- VWA8 (von Willebrand factor A domain containing 8)
- RNF157 (ring finger protein 157)
- GET4 (guided entry of tail-anchored proteins factor 4)
- TSPAN11 (tetraspanin 11)
- CACNA1D (calcium voltage-gated channel subunit alpha1 D)
- FGFR1 (fibroblast growth factor receptor 1)
- DTX1 (deltex E3 ubiquitin ligase 1)
- PLEKHA4 (pleckstrin homology domain containing A4)
- CPLX2 (complexin 2)
- KCNC1 (potassium voltage-gated channel subfamily C member 1)
- PTBP3 (polypyrimidine tract binding protein 3)
- LETM2 (leucine zipper and EF-hand containing transmembrane protein 2)
- GAL3ST3 (galactose-3-O-sulfotransferase 3)
- CATSPER1 (cation channel sperm associated 1)
- TRPM3 (transient receptor potential cation channel subfamily M member 3)
- AKAP12 (A-kinase anchoring protein 12)
- CLSTN2 (calsyntenin 2)
- DBH (dopamine beta-hydroxylase)
- SLC5A3 (solute carrier family 5 member 3)
- MMRN2 (multimerin 2)
- ALDH1A3 (aldehyde dehydrogenase 1 family member A3)
- MLPH (melanophilin)
- PCED1B (PC-esterase domain containing 1B)
- ATP6V1B2 (ATPase H+ transporting V1 subunit B2)
- NUDCD2 (NudC domain containing 2)
- SGPP2 (sphingosine-1-phosphate phosphatase 2)
- BCAR3 (BCAR3 adaptor protein, NSP family member)
- WIPI1 (WD repeat domain, phosphoinositide interacting 1)
- MCOLN1 (mucolipin TRP cation channel 1)
- SSBP1 (single stranded DNA binding protein 1)
- TGFBI (transforming growth factor beta induced)
- LMOD1 (leiomodin 1)
- PYGL (glycogen phosphorylase L)
- THEM5 (thioesterase superfamily member 5)
- ENSA (endosulfine alpha)
- CHMP1A (charged multivesicular body protein 1A)
- APLP1 (amyloid beta precursor like protein 1)
- ISLR (immunoglobulin superfamily containing leucine rich repeat)
- CACNG8 (calcium voltage-gated channel auxiliary subunit gamma 8)
- IGF1R (insulin like growth factor 1 receptor)
- LNPEP (leucyl and cystinyl aminopeptidase)
- FLG2 (filaggrin 2)
- TRIM31 (tripartite motif containing 31)
- CRTAC1 (cartilage acidic protein 1)
- SESN3 (sestrin 3)
- PARP4 (poly(ADP-ribose) polymerase family member 4)
- TPGS2 (tubulin polyglutamylase complex subunit 2)
- ASPH (aspartate beta-hydroxylase)
- GRPR (gastrin releasing peptide receptor)
- NGFR (nerve growth factor receptor)
- RAB13 (RAB13, member RAS oncogene family)
- KIF23 (kinesin family member 23)
- PRICKLE1 (prickle planar cell polarity protein 1)
- BRD7 (bromodomain containing 7)
- KRT5 (keratin 5)
- PLCD1 (phospholipase C delta 1)
- SAT1 (spermidine/spermine N1-acetyltransferase 1)
- SIGLEC16 (sialic acid binding Ig like lectin 16 (gene/pseudogene))
- ARHGAP1 (Rho GTPase activating protein 1)
- PAFAH1B2 (platelet activating factor acetylhydrolase 1b catalytic subunit 2)
- PPP1R1B (protein phosphatase 1 regulatory inhibitor subunit 1B)
- NEMP2 (nuclear envelope integral membrane protein 2)
- TNNI1 (troponin I1, slow skeletal type)
- SH3KBP1 (SH3 domain containing kinase binding protein 1)
- LTA4H (leukotriene A4 hydrolase)
- NUS1 (NUS1 dehydrodolichyl diphosphate synthase subunit)
- CACNA2D4 (calcium voltage-gated channel auxiliary subunit alpha2delta 4)
- TPT1 (tumor protein, translationally-controlled 1)
- TFRC (transferrin receptor)
- GPI (glucose-6-phosphate isomerase)
- DMAC2 (distal membrane arm assembly component 2)
- H1-0 (H1.0 linker histone)
- TAF15 (TATA-box binding protein associated factor 15)
- SERPINE1 (serpin family E member 1)
- GPALPP1 (GPALPP motifs containing 1)
- GPR68 (G protein-coupled receptor 68)
- LBH (LBH regulator of Wnt signaling pathway)
- SRPX2 (sushi repeat containing protein X-linked 2)
- ENO1 (enolase 1)
- ITGAV (integrin subunit alpha V)
- QTGAL (queuosine-tRNA galactosyltransferase)
- TCF19 (transcription factor 19)
- HOXA10 (homeobox A10)
- LOC101929469
- LOC441239 (uncharacterized LOC441239)
- CKAP2L (cytoskeleton associated protein 2L)
- TSR2 (TSR2 ribosome maturation factor)
- MACROH2A1 (macroH2A.1 histone)
